Set: Mta2 Oca-B Pre-B Immature GSE107885 1
Species: Mus musculus
Database: Enrichr library RNAseq Automatic GEO Signatures Mouse
Study: GSE107885
Set type: genes differentially expressed between conditions of a GEO RNA-seq study

Up-regulated or higher (250):
Rgs10, Mroh8, Ptov1, Zfr2, Kazn, Ang, Atp6ap2, Bcl6b, Vangl1, Dnaaf3, Nol4l, Lama5, F11r, Lactb, Rgl1, Aco1, Igtp, Kdm6b, Rnf187, Ap3s1, Atf5, Plxnd1, Inppl1, Dennd11, BC022687,
Camk2a, Jup, Spon1, Srsf12, Arhgef9, Acacb, Layn, Hmgcl, Il6st, Tnfsf10, Rnase4, Hgfac, Tmem151b, Slc45a3, Rec8, Nectin2, Pgf, Slc66a2, Pbx2, Ptk7, Zfp516, Dmc1, Cass4, Efna1, Cmtm4,
Dbn1, Rgl2, Stard5, Zfp580, Enpp1, Phpt1, Dzip1, Ccdc63, Mboat2, Rassf4, Lamb2, Pik3cd, Tcf7l1, H1f0, Ncf2, Rhbdl3, Cand2, Spaca6, Fbxo44, St6galnac6, Vegfa, Ttyh2, Wnt10b, Asl, Nhsl1,
Adcy6, Syngap1, Bend7, Celsr1, Tmem200b, Slc6a8, Igkv4-86, Ngfr, Brsk1, Sgce, Renbp, Bcorl1, Kcnj2, Tmem150a, Dio2, Zfp219, Prx, Bmp7, Spsb1, Ccdc112, Tspan9, Zfp768, Vash2, Plekha7, Cbarp,
Elovl6, H6pd, Sema4g, Prpf40b, Anks3, Hap1, Ppp1r14b, Stac2, Entrep3, Loxl3, Optn, Tspan5, Rassf3, Plcd3, 1110032F04Rik, Bmp1, Cxadr, Cd3e, Sox15, Cyth3, Myh10, Rilpl2, Sva, Tbc1d30, Gpr179,
Nptxr, Meis3, Sack1g, Sox13, Akap5, Epop, Oas2, Kit, Vat1, Sall2, Arhgef28, Nkd1, Mcoln3, Pdk1, Hspg2, Zfp609, Chd3, Chrnb1, Arhgef17, Trbv3, Castor2, Nfix, Pitpnm1, Got1, Hmcn2,
Zcchc18, Kctd10, Cox6b2, Atxn10, Slc35f5, Slc66a3, Ndrg2, S1pr3, Sh3d19, Tnk1, Lrp4, Spred3, Vmn2r-ps54, Adgrl2, Arhgef40, Cntnap1, Apobec2, Ampd3, Cd86, Spock2, Igfbp4, Cc2d2a, Plekha6, Trafd1, D630039A03Rik,
Aldh2, Baiap2l1, Klf3, AC152063.15, Rcn3, Reep3, As3mt, Tcirg1, Ctf1, Hhipl2, Fgd5, Rps6ka2, Rufy3, Farp1, Igsf10, Macroh2a2, Bhlhb9, Pgm1, Sestd1, Mavs, Cryab, Tspan3, Frmd6, B4galt2, Plscr3,
Pcyox1, Ppic, Best1, Spsb4, Trf, Wscd1, Glrp1, Fgf11, Ogfrl1, Wwc2, Nt5dc3, Muc13, Gm525, Dkkl1, Nr2f6, Shisa2, Dock6, Gkap1, Scarf1, Sowaha, Ttc3, Fhod3, Ppp1r9a, Commd10, Rab3ip,
Plekhg5, Adamtsl4, Usp15, Bbc3, Cfap119, Tead3, Lat, Ccdc149, Trip10, Gas6, Nynrin, Lamp2, Phf10, Art1, Npepps, Phyh, Pdlim7, Tjp2, Plin3, Kcnj9, Lyl1, Eva1b, Ggn, Plxdc1, Ric3

Down-regulated or lower (250):
Igkv14-126, Primpol, Lyplal1, Tbck, Ubtf, Kif21b, Rab39a, Igkv4-68, Gm15793, Kctd12b, Ttll4, Plp1, Rap2b, Xxylt1, Igkv17-121, Pnpla6, Fhit, Pex11g, Sytl4, Man2a2, Magee2, Igkv17-127, 1700028J19Rik, Igkv9-120, U2af1l4,
Ing3, Maz, Nat8f4, Fam220a, Igkv3-12, Gm4631, Micu2, Dnaaf9, Rab23, Ighv14-4, B430203G13Rik, Gpr171, Zfp9, Irf2bpl, Zfp661, Ift172, Cntrl, Vps41, Gnpda2, Zfp692, Mmaa, Zfp52, Mettl14, Brd3, Tmlhe,
Map2, Ehhadh, Tenm1, Dhx34, Sdhaf4, Ovgp1, Wdr47, Trim68, Eml6, Igkv6-20, Plgrkt, Depdc5, Ift122, Ighv8-2, Gm5141, Fam151b, Dvl3, Ttll1, Igkv8-24, Fktn, Pcnx4, Chst15, Vmn2r84, Tstd3, Kifap3,
Card6, Igsf9, Ddx59, Gpr63, Samd9l, Exoc3, Evi5l, Gm10343, Mta2, Mpv17, Rprd1b, Dgkq, Mon1b, Alg6, Gm5931, Tmem191, Fbf1, Ptpdc1, Nedd1, Ago4, Cep15, Plekha4, Cd209c, Ap3m1, Llgl2,
Zfp772, Tbccd1, Slc25a35, Gm4791, Zfp418, Igkv8-19, Igkv2-137, Rps6ka3, Arfip2, Zfp459, Ehbp1, Sema5a, Ppm1l, Nr3c2, Skic3, Tmem17, Abca6, Ccdc163, Cmtr2, Ighv1-74, Pick1, Vps8, Eya1, Cpne5, Dedd2,
Prmt2, Hectd3, Igkv3-7, Tpk1, Tbc1d8b, Ulk2, Mex3b, Ecd, Trappc1, Scrn3, Thop1, Rhno1, Tpgs2, Ldaf1, Cdc42bpg, Igkv4-70, Ercc6, Sh3pxd2a, Ercc1, Ppp6r2, Whr1, Slc28a2b, Bcas2, Ccdc124, Mettl4,
Akr1e1, Wdpcp, Ldah, Ighv14-3, Nup210, Actr3b, Zfp551, Igkv4-58, Ltbp4, Erdr1x, Zfp14, Pip4p1, Nek3, Fbxl15, Ighv1-55, Pde7a, Hmgb1-ps9, Usp45, Nhs, Igkv6-13, Fam149b, Slamf9, Ubxn2b, Rit1, Thap3,
Med15, Slco5a1, Zbtb9, Aasdh, Ralgapa2, BC025920, Srr, Dip2c, Brd9, Cfap96, Itgb3bp, Arnt, Ankrd26, Wrnip1, Crocc, Ncoa7, Shank2, Igkv6-17, Eogt, Stk38l, Ptpn21, Armc10, Nf2, Lynx1, Clec4f,
Lxn, Mplkipl1, Ccdc69, Tor1b, Mkrn2, Zfp169, Zfp174, Nipal3, Casp1, Ptrhd1, Hoxc9, Zfp975, Zfp976, Mtx2, 2810408A11Rik, Zfp956, Clec2m, Scml4, Hnf1b, Ggcx, AI429214, Igkv4-57, Ppp3cc, Nudt7, Tssk6,
Ccdc127, Prkdc, Rhbdd1, Fchsd1, Zscan12, Il33, Cc2d2b, Dnlz, Arap2, Slc20a2, RP23-354L15.1, Arsk, Ndrg3, Fgf13, Rtl6, Arhgap24, Ttll5, Ighv7-3, BC003331, Tgfbrap1, Josd2, Zc2hc1a, Lrrc61, Bckdhb, Letm1
